# CPC006 HT115 6H-cay10594-20.0

Organism: Homo sapiens
Source: Enrichr library LINCS L1000 Chem Pert
Set type: genes differentially expressed after treatment with a drug or compound
Resource: https://clue.io/

Up-regulated or higher (144):
- ACD (ACD shelterin complex subunit and telomerase recruitment factor)
- ADAMTS8 (ADAM metallopeptidase with thrombospondin type 1 motif 8)
- ADCY2 (adenylate cyclase 2)
- ADH5 (alcohol dehydrogenase 5 (class III), chi polypeptide)
- AKR1B1 (aldo-keto reductase family 1 member B)
- AKR1C2 (aldo-keto reductase family 1 member C2)
- ALDH7A1 (aldehyde dehydrogenase 7 family member A1)
- AMACR (alpha-methylacyl-CoA racemase)
- AMDHD2 (amidohydrolase domain containing 2)
- ANKRA2 (ankyrin repeat family A member 2)
- ANP32A (acidic nuclear phosphoprotein 32 family member A)
- APEH (acylaminoacyl-peptide hydrolase)
- APMAP (adipocyte plasma membrane associated protein)
- APOE (apolipoprotein E)
- ARHGAP28 (Rho GTPase activating protein 28)
- ARHGAP33 (Rho GTPase activating protein 33)
- ARHGAP35 (Rho GTPase activating protein 35)
- ARHGEF3 (Rho guanine nucleotide exchange factor 3)
- ASB4 (ankyrin repeat and SOCS box containing 4)
- ASGR2 (asialoglycoprotein receptor 2)
- ASMTL (acetylserotonin O-methyltransferase like)
- ASMTL-AS1 (ASMTL antisense RNA 1)
- ASRGL1 (asparaginase and isoaspartyl peptidase 1)
- ATP11A (ATPase phospholipid transporting 11A)
- ATP2B1 (ATPase plasma membrane Ca2+ transporting 1)
- BAHCC1 (BAH domain and coiled-coil containing 1)
- BATF (basic leucine zipper ATF-like transcription factor)
- BCKDK (branched chain keto acid dehydrogenase kinase)
- BCL10 (BCL10 immune signaling adaptor)
- BHLHE40 (basic helix-loop-helix family member e40)
- BMP7 (bone morphogenetic protein 7)
- BNIP3L (BCL2 interacting protein 3 like)
- BOP1 (BOP1 ribosomal biogenesis factor)
- BTBD2 (BTB domain containing 2)
- C1QA (complement C1q A chain)
- C6orf62 (chromosome 6 open reading frame 62)
- CA14 (carbonic anhydrase 14)
- CAPG (capping actin protein, gelsolin like)
- CAPN9 (calpain 9)
- CARD10 (caspase recruitment domain family member 10)
- CARMIL1 (capping protein regulator and myosin 1 linker 1)
- CAV2 (caveolin 2)
- CBLL1 (Cbl proto-oncogene like 1)
- CCL18 (C-C motif chemokine ligand 18)
- CCL25 (C-C motif chemokine ligand 25)
- CCR9 (C-C motif chemokine receptor 9)
- CD244 (CD244 molecule)
- CD33 (CD33 molecule)
- CD44 (CD44 molecule (IN blood group))
- CDC20 (cell division cycle 20)
- CDC40 (cell division cycle 40)
- CDH3 (cadherin 3)
- CDHR1 (cadherin related family member 1)
- CEP76 (centrosomal protein 76)
- CEP97 (centrosomal protein 97)
- CHRNA9 (cholinergic receptor nicotinic alpha 9 subunit)
- CIZ1 (CDKN1A interacting zinc finger protein 1)
- CLTA (clathrin light chain A)
- COL8A2 (collagen type VIII alpha 2 chain)
- CORO2B (coronin 2B)
- CORT (cortistatin)
- CPNE6 (copine 6)
- CRB1 (crumbs cell polarity complex component 1)
- CRTC3 (CREB regulated transcription coactivator 3)
- CRY2 (cryptochrome circadian regulator 2)
- CTBP2 (C-terminal binding protein 2)
- CTF1 (cardiotrophin 1)
- CTSL (cathepsin L)
- CTTN (cortactin)
- CYP2W1 (cytochrome P450 family 2 subfamily W member 1)
- DCAF10 (DDB1 and CUL4 associated factor 10)
- DLEC1 (DLEC1 cilia and flagella associated protein)
- DNMT3L (DNA methyltransferase 3 like)
- DPYSL4 (dihydropyrimidinase like 4)
- DSG2 (desmoglein 2)
- DYNC2LI1 (dynein cytoplasmic 2 light intermediate chain 1)
- EN1 (engrailed homeobox 1)
- ENDOU (endonuclease, poly(U) specific)
- EPOR (erythropoietin receptor)
- EPPK1 (epiplakin 1)
- EPS8L1 (EPS8 signaling adaptor L1)
- ERG (ETS transcription factor ERG)
- ERLIN1 (ER lipid raft associated 1)
- ETV2 (ETS variant transcription factor 2)
- EXT1 (exostosin glycosyltransferase 1)
- FAIM (Fas apoptotic inhibitory molecule)
- FBXL12 (F-box and leucine rich repeat protein 12)
- FBXO9 (F-box protein 9)
- FOSL2 (FOS like 2, AP-1 transcription factor subunit)
- FOXRED2 (FAD dependent oxidoreductase domain containing 2)
- GAPDH (glyceraldehyde-3-phosphate dehydrogenase)
- GID4 (GID complex subunit 4 homolog)
- GLMN (glomulin)
- GNAT1 (G protein subunit alpha transducin 1)
- GRID2 (glutamate ionotropic receptor delta type subunit 2)
- GRM8 (glutamate metabotropic receptor 8)
- GYS1 (glycogen synthase 1)
- HCFC2 (host cell factor C2)
- HDC (histidine decarboxylase)
- HEMK1 (HemK methyltransferase 1, mitochondrial release factors N(5)-glutamine)
- HLF (HLF transcription factor, PAR bZIP family member)
- HNF4G (hepatocyte nuclear factor 4 gamma)
- HRC (histidine rich calcium binding protein)
- HSD17B11 (hydroxysteroid 17-beta dehydrogenase 11)
- IPO9 (importin 9)
- ITGA4 (integrin subunit alpha 4)
- ITPR1 (inositol 1,4,5-trisphosphate receptor type 1)
- JPT2 (Jupiter microtubule associated homolog 2)
- JUN (Jun proto-oncogene, AP-1 transcription factor subunit)
- KIF5C (kinesin family member 5C)
- LIMK2 (LIM domain kinase 2)
- MFSD1 (major facilitator superfamily domain containing 1)
- MLEC (malectin)
- MVB12B (multivesicular body subunit 12B)
- NOTCH1 (notch receptor 1)
- NPHP4 (nephrocystin 4)
- NPRL3 (NPR3 like, GATOR1 complex subunit)
- NRF1 (nuclear respiratory factor 1)
- NTRK2 (neurotrophic receptor tyrosine kinase 2)
- PAN2 (poly(A) specific ribonuclease subunit PAN2)
- PAX4 (paired box 4)
- PCDH7 (protocadherin 7)
- PKP3 (plakophilin 3)
- PLCE1 (phospholipase C epsilon 1)
- PPARG (peroxisome proliferator activated receptor gamma)
- PRKAG2 (protein kinase AMP-activated non-catalytic subunit gamma 2)
- RAP1GAP (RAP1 GTPase activating protein)
- SH3BP5 (SH3 domain binding protein 5)
- SLC27A3 (solute carrier family 27 member 3)
- SNCA (synuclein alpha)
- SORBS3 (sorbin and SH3 domain containing 3)
- SPP1 (secreted phosphoprotein 1)
- STX1A (syntaxin 1A)
- SYK (spleen associated tyrosine kinase)
- SYNGR3 (synaptogyrin 3)
- TAF1A (TATA-box binding protein associated factor, RNA polymerase I subunit A)
- TBC1D1 (TBC1 domain family member 1)
- TCERG1 (transcription elongation regulator 1)
- TFAP2A (transcription factor AP-2 alpha)
- TRIM13 (tripartite motif containing 13)
- UBQLN2 (ubiquilin 2)
- VAV3 (vav guanine nucleotide exchange factor 3)
- VWA7 (von Willebrand factor A domain containing 7)
- YJU2 (YJU2 splicing factor homolog)

Down-regulated or lower (72):
- ABCC5 (ATP binding cassette subfamily C member 5)
- ABCC6 (ATP binding cassette subfamily C member 6)
- ABHD2 (abhydrolase domain containing 2, acylglycerol lipase)
- AGGF1 (angiogenic factor with G-patch and FHA domains 1)
- AGL (amylo-alpha-1,6-glucosidase and 4-alpha-glucanotransferase)
- AGRN (agrin)
- AHNAK (AHNAK nucleoprotein)
- AKTIP (AKT interacting protein)
- ANK1 (ankyrin 1)
- AQP1 (aquaporin 1 (Colton blood group))
- AQP7 (aquaporin 7)
- ARHGDIA (Rho GDP dissociation inhibitor alpha)
- ARTN (artemin)
- ASB8 (ankyrin repeat and SOCS box containing 8)
- ATP2A3 (ATPase sarcoplasmic/endoplasmic reticulum Ca2+ transporting 3)
- AURKA (aurora kinase A)
- B4GALT7 (beta-1,4-galactosyltransferase 7)
- BDH2 (3-hydroxybutyrate dehydrogenase 2)
- BIN1 (bridging integrator 1)
- CD36 (CD36 molecule (CD36 blood group))
- CDC42EP4 (CDC42 effector protein 4)
- CDH4 (cadherin 4)
- CHP2 (calcineurin like EF-hand protein 2)
- CHST3 (carbohydrate sulfotransferase 3)
- CIZ1 (CDKN1A interacting zinc finger protein 1)
- CLASP2 (cytoplasmic linker associated protein 2)
- CLCNKB (chloride voltage-gated channel Kb)
- CLOCK (clock circadian regulator)
- CMPK1 (cytidine/uridine monophosphate kinase 1)
- COL4A3 (collagen type IV alpha 3 chain)
- COPB2 (coat protein complex I subunit beta 2)
- CPNE3 (copine 3)
- CPNE6 (copine 6)
- CPOX (coproporphyrinogen oxidase)
- CTRB2 (chymotrypsinogen B2)
- DTNA (dystrobrevin alpha)
- EED (embryonic ectoderm development)
- ELP4 (elongator acetyltransferase complex subunit 4)
- ETF1 (eukaryotic translation termination factor 1)
- ETV5 (ETS variant transcription factor 5)
- FERMT2 (FERM domain containing kindlin 2)
- FKBP1A (FKBP prolyl isomerase 1A)
- FRS2 (fibroblast growth factor receptor substrate 2)
- GAL (galanin and GMAP prepropeptide)
- GOLPH3 (golgi phosphoprotein 3)
- HAVCR1 (hepatitis A virus cellular receptor 1)
- HSPH1 (heat shock protein family H (Hsp110) member 1)
- IDH2 (isocitrate dehydrogenase (NADP(+)) 2)
- ITGB3 (integrin subunit beta 3)
- ITGB4 (integrin subunit beta 4)
- ITSN1 (intersectin 1)
- KCNJ12 (potassium inwardly rectifying channel subfamily J member 12)
- KCNK15 (potassium two pore domain channel subfamily K member 15)
- KDM6A (lysine demethylase 6A)
- KNL1 (kinetochore scaffold 1)
- LRP3 (LDL receptor related protein 3)
- MELK (maternal embryonic leucine zipper kinase)
- MPP3 (MAGUK p55 scaffold protein 3)
- MYDGF (myeloid derived growth factor)
- NPY4R (neuropeptide Y receptor Y4)
- NTRK2 (neurotrophic receptor tyrosine kinase 2)
- PRLH (prolactin releasing hormone)
- PTK2 (protein tyrosine kinase 2)
- PXN (paxillin)
- SYNRG (synergin gamma)
- TGM2 (transglutaminase 2)
- TIMM9 (translocase of inner mitochondrial membrane 9)
- TLE1 (TLE family member 1, transcriptional corepressor)
- TRAP1 (TNF receptor associated protein 1)
- ZNF93 (zinc finger protein 93)
- ZNHIT1 (zinc finger HIT-type containing 1)
- ZRSR2 (zinc finger CCCH-type, RNA binding motif and serine/arginine rich 2)
